# 100nM BI2536 for 1hr GSE46856 mcf7:230

Organism: Homo sapiens
Source: Enrichr library MCF7 Perturbations from GEO
Set type: genes differentially expressed in MCF7 cells after a perturbation
Resource: http://www.ncbi.nlm.nih.gov/geo/

Up-regulated or higher (194):
CACNA1H CHRNA5 DHDH ZNF730 SLC6A8 MRPL42P5 MMP14 SGTB CDKN2D SEMA4F PELI1 GRM2 TBC1D8 RBM14 PDLIM7 MAPKBP1 ARG2 UXS1 NANOS1 FKBP5 MAP3K3 ATP1B2 CARHSP1 LOC157562 H2BC18
HES6 FKBP7 BCORL1 TUBB2A RTN4R RHEBL1 ZSWIM6 SOX11 ELOVL4 CCNYL1 FZD9 WDR47 TIPARP CYP2U1 ABTB3 KLHL28 RELL1 GGA2 DENND2C SLC25A19 EAF2 SIRAL1 KIDINS220 TUBB3 ENDOD1
MTRES1 A1BG-AS1 BEX5 SOCS1 NGFR SPATA2L AMIGO3 KBTBD8 LOC100129550 DUSP14 SLC30A3 PMAIP1 TSGA10 ATF7IP2 KIF3A DCUN1D2 ARL6 CEP128 DSEL TARS3 GUCA1B SKI EGR1 HTR7 TPST2
JPH1 ABHD3 TPPP FGFR1 PRKCA GLS SLC5A3 CLCN5 PCBP3 COQ10A PIM2 STARD5 MAPRE2 GCDH SERPINI1 CHCHD7 CHST8 TBC1D21 C19orf18 HSPA12A ZCCHC24 SLC60A2 FANCE TMEM52 CTH
HEXIM1 SERPINB9 PABPC5 EPPK1 PLCG2 RCBTB2 GCA KCNQ1OT1 H2BC11 NXF1 TENT5C LGMN ORC6 ALDOC KLF2 CLGN WDCP NT5M ASNS BAIAP3 MEX3B POLR2A YPEL1 MALAT1 TMEM158
DYRK3 BUB1 OTUD7A ARL6IP6 CDCA2 CDH15 GINS4 PAG1 FYN RNF122 TIGD3 CSRNP2 NEAT1 SLC45A4 FLJ43315 HSPA2 STXBP1 SH3PXD2B CSRP2 FSCN1 VDR TUBE1 NXN EIF5A2 SERTAD1
RNF41 ZNF10 KCTD21 HSPA1B SORBS1 SLC35F1 DPYSL3 MYBL1 LRRN1 KHDRBS3 PLXNA3 IER5 RAB3A TRIM62 MAP1A NMT2 IRF7 SMPD3 PNP ARHGAP26 UNC5B IL20RB H2BC21 BRD2 DCXR
SNAI1 RFESD TSPAN5 ITPR1 HYCC1 PIGH GLCE DGKQ ARMH4 ADAMTS17 COTL1 CHRNA10 PPM1J OCEL1 ADCK5 SIRT4 CCDC82 SP4 DACT3

Down-regulated or lower (406):
ABCA12, ABCB4, ABCC2, ACOT4, ACOX2, ACP3, ACP6, ADAM2, ADAMTS18, ADAMTS19, ADAP2, ADM, ADORA2B, ADRA2C, AFAP1L2, AFG1L, AGR3, AHRR, AKR1C1, AKR1C3, AKR1C4, ALDH1A3, AMPD2, AMTN, ANG,
ANGPTL8, ANK3, ANKRD34A, ANKRD34B, ANKRD35, ANXA1, AOX1, AP1S1, APCDD1, APOBR, AQP3, ARHGEF10L, ARHGEF40, ASCL2, ATP6V0A4, B3GNT3, B4GALNT1, BAK1, BATF, BCAS1, BCL3, BDKRB2, BEST4, BLNK, BMF,
BRME1, BST2, C2CD2, C9orf152, CAB39L, CACNG6, CALHM2, CALML5, CAMK2N1, CARD6, CASP4, CAV1, CBLN3, CCDC102A, CCDC51, CCDC83, CCDC9B, CCR7, CDC42EP1, CDH18, CEP41, CFAP206, CFAP92, CHRM1, CLCF1,
CLDN1, CLIP4, CLN3, CMAHP, CMPK2, CMTM3, COL4A2, COL9A3, CREB3L4, CSGALNACT1, CST6, CYP1A1, CYP26A1, CYTOR, DAPP1, DBNDD2, DEPP1, DIRC3, DKK1, DLK2, DLX3, DNAJC22, DNAJC7, DNM3, DOCK10,
DOCK11, DOK7, DSCAM, DTX3L, EDN1, EDN2, ELOVL2, EMP1, ENTPD3, EPN3, ERP27, EVPLL, EYA2, F12, FAIM, FAM3B, FAM47E, FBLIM1, FBN2, FBXO27, FBXO32, FERMT1, FGD3, FLJ45248, FOXI1,
FST, GABBR2, GALNT14, GALNT6, GATA2, GDF15, GJB3, GLP2R, GNA14, GNA15, GPR39, GPR68, GPR87, GPRC5C, GTF2IRD1, HCAR1, HCAR3, HEXIM2, HLA-DRB4, HLA-DRB5, HMCN1, HNRNPD, HOTAIR, HOXA6, HOXA7,
HOXB6, HOXC4, HOXC6, HOXC8, HOXC9, HPDL, HRCT1, HSH2D, HSPB8, HTR1F, IFI27, IFI6, IFIT1, IFITM1, IFT140, IGFBP3, IGFBP4, IGFBP5, IKBKE, IL27RA, INAVA, INHBA, INHBC, INPP4B, INPP5D,
INTS3, IPO8, IRF9, IRX4, ISG20, ITGA5, ITGB6, ITPKB, KAZALD1, KBTBD11, KCNF1, KCNH2, KCNJ8, KCNK2, KCNK5, KCNN4, KCTD15, KCTD19, KLHL35, KPNA7, KRABD3, KRT15, KRT23, KRT80, KRT86,
KYNU, LAD1, LINC02875, LIPH, LMCD1, LOC100128077, LOC100130111, LOC100133306, LOC145837, LOC284379, LOC284561, LOC388242, LOC389332, LPIN3, LRFN2, LRFN4, LRG1, LXN, LY6D, LY6E-DT, LY6G5C, LY6H, LY6S-AS1, LYSMD1, MAB21L4,
MACROH2A2, MAGED4B, MALL, MAOA, MESP1, MET, MEX3A, MIR205HG, MLKL, MRAS, MRPL23-AS1, MX1, MYEOV, MYO3A, NAGPA, NAT14, NCF2, NDST1, NECTIN4, NEIL1, NICN1, NLRX1, NME5, NMI, NOSTRIN,
NR2F1, NRAD1, NTN4, NTSR1, NUDT17, NUPR1, OAS1, OASL, ORAI2, OXTR, P2RY2, P2RY6, P3H2, PABPC1L2B, PALM, PALM3, PARP12, PARP14, PARP9, PBX2, PDK2, PHEX, PHLDA3, PIERCE1, PIGB,
PKN3, PKP1, PLA2G10, PLAAT2, PLAC8, PLEK2, PLEKHA2, PLEKHA4, PLEKHG1, PLEKHO1, PPEF1, PPT2, PRR15L, PRRT4, PRSS27, PSCA, PTGER4, PWWP2B, RAB36, RASGRP1, RASL10A, RASSF2, RCAN1, RERG, RFTN1,
RGS19, RGS22, RHOBTB1, RHOH, RIN3, RINL, RIPOR3, RNF208, RPGRIP1, RPH3AL, RUBCNL, S1PR2, SACK1E, SALL2, SALL4, SAMD10, SAMD11, SCIN, SCNN1A, SECTM1, SEMA3B, SEMA4A, SGCG, SIGLEC15, SLC16A3,
SLC16A5, SLC16A6, SLC39A2, SLC6A14, SLC6A9, SLITRK4, SLITRK6, SMAGP, SORL1, SPACA4, SPDEF, ST6GAL1, STAT4, STAT6, STON1, STRA6, SULF1, SULT2B1, SUSD3, SYNDIG1, SYNPO2, SYT12, TAFA5, TBXAS1, TFPI,
TGFB2, TGFB3, TGM1, THBD, TLR2, TMBIM1, TMEM105, TMEM121, TMEM139, TMEM229B, TMEM63C, TMPRSS4, TMT1A, TNFAIP2, TNFSF10, TNS3, TNS4, TOMM40L, TRIB3, TRIL, TRIM14, TRIM16L, TRIM47, TRIP6, TTC27,
TTC32, TUBBP5, TXLNB, TYRO3, UBXN8, UGT1A6, UGT1A8, UNC13D, USP2, USP40, VAT1L, VGLL1, VIPR1, WNT11, WNT3, YPEL4, ZBTB2, ZBTB4, ZBTB47, ZG16B, ZHX2, ZMYND8, ZNF165, ZNF219, ZNF444,
ZNF469, ZNF532, ZNF573, ZNF618, ZNF750, ZNF827

Study: GSE46856
